Organism: Homo sapiens
Source: Harmonizome dataset NIBR DRUG-seq U2OS MoA Box Gene Expression Profiles
Set type: drug perturbation
Association: gene-drug perturbation associations by differential expression of gene following drug perturbation
Measurement: gene expression by RNA-seq

Increased expression (4):
- THOC6 (THO complex subunit 6)
- PPDPF (pancreatic progenitor cell differentiation and proliferation factor)
- XKR7 (XK related 7)
- ZNF385C (zinc finger protein 385C)

Decreased expression (26):
- BID (BH3 interacting domain death agonist)
- PXDN (peroxidasin)
- TACC1 (transforming acidic coiled-coil containing protein 1)
- SACK1G (scaffolding CK1 anchoring protein G)
- ATF6 (activating transcription factor 6)
- TMEM184B (transmembrane protein 184B)
- ANP32E (acidic nuclear phosphoprotein 32 family member E)
- SYNGR2 (synaptogyrin 2)
- PPP1R18 (protein phosphatase 1 regulatory subunit 18)
- THAP11 (THAP domain containing 11)
- PRPSAP1 (phosphoribosyl pyrophosphate synthetase associated protein 1)
- APMAP (adipocyte plasma membrane associated protein)
- SSRP1 (structure specific recognition protein 1)
- LPIN1 (lipin 1)
- SH2D5 (SH2 domain containing 5)
- NOL6 (nucleolar protein 6)
- EXOC7 (exocyst complex component 7)
- COPG1 (coat protein complex I subunit gamma 1)
- SYNCRIP (synaptotagmin binding cytoplasmic RNA interacting protein)
- SPNS1 (SPNS lysolipid transporter 1, lysophospholipid)
- HRNR (hornerin)
- IVD (isovaleryl-CoA dehydrogenase)
- ALPK2 (alpha kinase 2)
- ANXA11 (annexin A11)
- GPX1 (glutathione peroxidase 1)
- TMEM243 (transmembrane protein 243)

Gene set: AA-35-LB45_0.01uM
Dose=0.01uM, Amoxapine, 5-HT Reuptake Inhibitors;5-HT2A Antagonists;Norepinephrine Reuptake Inhibitors targeting HTR2A, SLC6A2, SLC6A4 (Novartis, 2170)
Link: https://pubchem.ncbi.nlm.nih.gov/compound/2170
